Set: CRCGN016_MCF10A.WT.HP_24H:E12
Species: Homo sapiens
Database: Harmonizome dataset Carcinogenome Chemical Perturbation Carcinogenicity Signatures
Description: phenyl-b-naphthylamine 11.16 um perturbation at 24 h in MCF10A.WT.HP (Carcinogenome)
Set type: small molecule perturbation
Association: gene-small molecule perturbation associations by differential expression of gene following small molecule perturbation
Measurement: gene expression by L1000 assay

Increased expression (22):
GPER1, ST3GAL5, UBR7, ABHD6, PEX11A, HBA1, SSBP2, AGR2, USP7, DHRS2, SGCB, TMEM186, OLFM1, TRIP12, CHL1, LYSET, ARHGAP17, CD99, GSTZ1, UQCRC2, FHOD1, SHOC2

Decreased expression (24):
GDF15, CCDC86, C2CD5, PPP2R5E, CDC25B, TRIB3, BPHL, ANXA4, CA8, CNPY3-GNMT, CHORDC1, SLC7A5, RPS6KA1, MSMO1, ANXA2, HABP2, LOC128125814, BCAM, CACNB3, KLRB1, ELF4, ABT1, PHLDA3, GZMH
